# MOK knockdown 96h MCF7

Organism: Homo sapiens
Source: Enrichr library L1000 Kinase and GPCR Perturbations
Set type: genes differentially expressed after knockdown, knockout, mutation or overexpression of the named gene
Resource: https://clue.io/

Up-regulated or higher (300):
ABCD2, ABRAXAS2, ACHE, ADAMTS7, ADORA1, ADRA1A, AFDN, AFF2, AGAP2, AMELX, ANGPTL7, ANKRD36BP2, ANKRD53, ANP32CP, AP4E1, ARHGEF15, ARSB, ASH1L, ATF7, ATG10, ATOH1, ATP2B3, ATP8B3, AVIL, BEND5,
BMP5, BPESC1, BTC, BTG4, BUD31, C5AR2, CBFA2T2, CCDC33, CCDC82, CDADC1, CDH15, CDH20, CDK13, CEP104, CFAP43, CFTR, CNDP2, CNOT2, CNOT4, CRHR2, CROCCP3, CTAGE1, CTAGE11P, CYP19A1, DCAF7,
DELEC1, DKFZP434C153, DLGAP1, DNAAF8, DNAI2, DRD2, DRD3, DRP2, DTNB, EDA, EEF2, EFNA2, ELAC1, EMILIN2, EPB41L5, EPO, ETV3, F2RL2, FAM106A, FAM13C, FAM215A, FAM224A, FBXW10B, FKRP, FLJ11292,
FLJ13224, FLJ21369, FOXD2, FOXE3, FOXP3, FRMPD1, FRS3, FSCN2, FZD5, GHSR, GNAS, GP6, GPC1, GPR37L1, GPX5, GRIN2B, GRSF1, GUCY2F, GUF1, H1-5, H2AC15, H2BC11, H2BC3, H4C1, H4C13,
H4C2, H6PD, HAPLN2, HCG4B, HDAC6, HIF3A, HMGB1, HNF1A, HR44, HRH3, HTR7P1, IGSF9B, IKZF2, IMPG1, IQCC, IQCK, IQSEC3, JAK3, KANSL3, KCNA1, KCNH6, KIF1A, KIF25-AS1, KLHL22, KLHL35,
KLK15, KRTAP1-3, KSR1, LATS1, LINC00588, LOC1720, LOC389906, LOC57399, LZTS1, MAP2K7, MAPK11, MAU2, MC5R, MED27, MINDY2, MKRN3, MLXIP, MUC8, MVB12B, MYEF2, NCOR2, NDUFA2, NECTIN2, NEK1, NFATC4,
NFIL3, NIPAL3, NOS3, NOVA2, NPHP4, NPVF, NR2E3, NR5A1, NRDE2, NRIP2, NSUN7, NUDT7, OMP, OR2B2, OR2F2, OR2J2, OR2W1, OR3A2, OR7C1, PABPC1, PBOV1, PBRM1, PCDH11X, PCDH11Y, PCDHA6,
PCDHB17P, PCDHGB6, PCYT1B, PDE6B, PDPK1, PDYN, PHF24, PIK3R3, PKD2L2, PKNOX1, POU6F2, PPARA, PPBPP2, PPFIA3, PPIAL4A, PPP2R5E, PRDM9, PREX2, PRO2012, PRX, PVR, PVT1, QTGAL, RAB28, RAB40A,
RAB9BP1, RAD21L1, RALA, REM1, RFC1, RFXAP, RGS6, RNF113A, ROM1, RPL3, RPL34, RPL7, RPS14, RPS16, RPS2P45, RPS6KA6, RPS7, RRBP1, RS1, RUNX1, RXRB, SARDH, SCAND2P, SCN11A, SCUBE3,
SEMA4G, SH3PXD2A, SHH, SHOX, SLC24A1, SLC2A4, SLC4A10, SMAD6, SMG7-AS1, SMIM2, SNAPC5, SOX14, SPACA9, SPAM1, SPATA6L, SPPL2B, SPTBN5, SRF, SRP72, SRPK2, SSTR3, ST20, ST7L, STK38, TAF4B,
TAS2R16, TAS2R9, TBL1Y, TCTN1, TECTA, TEF, TEX28, THAP9, TNP2, TOP3A, TPT1, TRAFD1, TRBV10-2, TRMT44, TRPC3, TRPC5, TSC22D3, TTTY2, UBE3A, UBXN4, UCP1, USP27X, USP46, USP49, USP53,
VHL, VN1R1, WNT6, WRNIP1, ZBED4, ZBTB33, ZER1, ZKSCAN8, ZMYM6, ZNF132, ZNF214, ZNF221, ZNF286A, ZNF3, ZNF44, ZNF444, ZNF460, ZNF471, ZNF518A, ZNF549, ZNF550, ZNF613, ZNF780B, ZNF835, ZXDB

Down-regulated or lower (300):
KLHL18, ADAM5, SBNO1, FBXO22, OR12D2, DCHS2, IHH, MRPL19, RAF1, ITGB5, SAP30L, KRT33A, RBM23, TBXT, EFCAB11, QSER1, ZNF267, STAM2, S1PR2, UBE3C, LGALS13, HTATIP2, CYLC1, ATF7IP, FAM204A,
RPS18, LENEP, LPCAT3, CXCR1, NABP1, PFDN6, KLF15, GUCA1B, RAD52, CD300A, ITGAL, KIAA0509, RPL23A, PIK3C2G, ACYP1, C14ORF56, PLEKHA8P1, RPL39, ARHGEF38, PSMB5, LPAR2, SNAPC3, PPIA, OPRD1, IQSEC2,
GNRH2, OR1F2P, PRAMEF10, ZMYM2, NAV3, TRAIP, RPL37, DDX11, SMYD5, RAN, C16orf95, IL3, ACBD4, MSR1, PHC3, TXNRD2, RPS28, ATXN8OS, RANGAP1, AMHR2, RPS23, ADAM20, FSTL4, STK11, RPLP1,
CEACAM4, APBA1, CBL, WDR55, EEF1G, HPS6, RPL13, CHRNA6, HAUS5, PPP2R1B, MRPS16, CACNG1, SIGLEC7, PHTF2, CDC25C, IL12RB1, COQ10B, NACA, UBA52, PRORP, TMEM151B, RPL24, ACD, PRPF18, GRIP2,
EMX1, PAOX, GPATCH3, INCENP, RPS29, KIF20B, RGSL1, MIA2, CHRNE, TRMT11, COPE, KYAT1, KIF17, NEUROD2, NHLH1, CSTF2, IL18BP, SOCS7, XPO4, NCAPH2, SLC49A3, CYSLTR1, DUS4L, RRH, ERV3-2,
DCAF15, LOC100129250, PRSS23, LINC01565, WDR4, OR2B6, RPLP0, DKFZP434A062, ACOT9, PUF60, PLEKHG3, RBM19, RPS24, PCDHA5, RPSA, RRP12, EEF1A2, KCNAB3, ZNF236, MKRN2, RNH1, PRKAA2, MGAT5, OR1F1, RPL11,
POLDIP2, OR2F1, CCDC134, TFIP11, IL17A, WNT16, BMP10, PRDM10, AMH, ASMT, RNGTT, AQP7, FGF23, RPS19, FGF6, RPS10, RBFA, GADD45GIP1, CRABP2, ARMC7, CEP41, DONSON, DUS2, CSPG5, PDE6A,
SNX29, OSGEPL1, BTRC, NOS1, SLC9A7, LOC100130331, SUGP1, RPL29, SIRT4, SIRPB1, CRHR1, KLHL36, TBC1D29P, RAI1, MOB4, SDHB, BRME1, PHTF1, ERCC6L, GSTZ1, NUP85, ANKRD26, URB1, PARP2, SUV39H1,
AKAP3, NDUFAF7, RPL10A, DPH5, UNC93A, MYO5A, HSPA8, RPL5, METTL4, NR6A1, LONRF3, SP2, POLR2I, TDRD3, NLE1, DDX28, CCKAR, RPL19, RPL7A, LY6G5C, WDR62, PDHX, PCDHGA10, MBD5, RBM26,
ZNF384, BTN2A3P, GPATCH4, FCF1, PRPF39, CLCN1, KIF18A, STAM, KXD1, OAZ1, CST8, RGR, PSTPIP1, TNNI3K, OR7C2, CLPB, RPS15A, ART1, MYCNOS, ATP5MC2, HERC4, BUB1, UBXN1, EIF3F, OR2S2,
MTMR8, IDI2-AS1, CDKL2, DLD, TULP1, NMT2, RPL41, TUBG1, WNT1, ACSM1, PACC1, LIM2, MFN1, RPL23AP53, DYRK3, AKAP7, ARSF, LINC02249, CD40LG, CD226, SPR, PAFAH1B2, IL21, RTCA, TRPV5,
RPS13, BTBD7, IKZF4, NOL12, KIR2DS3, COL19A1, YWHAE, TLK1, B3GNT4, OR1D2, C3orf36, CCDC177, SLC5A4, ANGPT4, CCDC28B, SLC39A9, MAST1, TRMT61A, LOC644450, TNR, MINK1, NT5C, NR2C1, PRMT8, AURKC
